Organism: Homo sapiens
Source: Harmonizome dataset Tahoe Therapeutics Tahoe 100M Perturbation Atlas
Set type: drug perturbation
Association: gene-drug perturbation associations by differential expression of gene following drug perturbation
Measurement: gene expression by RNA-seq

Increased expression (100):
PLEC, AOPEP, LMO7, MYH9, MYOF, MACF1, EXT1, TGM2, RAI14, BHLHE40, DOK5, EEF2, PODXL, HIVEP2, PDLIM5, DST, KRT6A, KCTD12, HSPA8, SMAD3, IFIT2, ADAR, HUWE1, FN1, NRIP1,
CEMIP, NFAT5, KLF5, FLNA, TRIO, HSP90AB1, PRRC2C, NCOA3, DHRS3, SEPTIN9, TSC22D1, FNDC3B, JAG1, PRELID2, SRRM2, MBNL1, CAMK1D, IFIT3, ARHGAP29, PELI2, TBC1D8, CUL4B, N4BP2L2, WNK1, CEP250,
MBNL2, SULF1, NUMA1, NFATC2, LAMA5, ANKRD28, ABCA1, FAT1, PABPC1, EEF1A1, NCOR2, RPL3, CAMK2D, HSPH1, AHNAK2, ABTB2, DOCK9, VEGFA, NONO, HLA-B, ZNFX1, MEGF6, IL6ST, MXRA5, ASAP1,
ANKHD1, HNRNPA1, SFTPA2, LAMC1, FRMD5, PEAK1, GBP4, ARHGAP21, ARRDC3, CSNK1A1, HSP90AA1, SEMA3C, TAC4, ANKH, ITGB8, KAT6A, DOCK4, FNIP1, KTN1, PARP14, BARX2, HIVEP1, RSAD2, MX1, APP

Decreased expression (100):
TIMP3, CD55, FLNB, TMSB10, EMP1, PTMA, HSPA5, GAPDH, ITGA6, GNAS, S100A10, HSP90B1, EZR, RPS21, LAMC2, DDX60L, NAMPT, ADAMTS6, EGR1, AHNAK, NDRG1, KCNMA1, HM13, POTEF, RAP1B,
ERO1A, YWHAZ, DPYD, S100A2, PHLDB2, SPAG9, ATP2B4, PALLD, GARS1, RBM39, LRRFIP1, GOLGA4, COL17A1, S100A6, FSCN1, MBOAT2, RPS6, ITGA3, DUSP5, NUCKS1, WASF2, MYO10, MAP4K4, FUT8, DIAPH3,
FOSL1, RCOR1, CAPZA1, PPARG, PSD3, SRP54, ZMYND8, BCL2L1, RTN4, RPS24, COG5, S100A11, LDLR, CMIP, MARCKS, SH3BGRL3, SLCO1B3, BSG, PALM2AKAP2, S100A9, RPLP2, RPLP1, PTHLH, MINDY2, KIAA0040,
TPM4, FOXO3, CD9, LMNA, LMAN1, CD99, DUSP6, ARPC5, ERC2, HSD17B2, KISS1, SCD, JMJD1C, ZEB1, IBTK, PIBF1, LGALS1, SLC17A5, ETS1, MICAL2, SBF2, HIVEP3, ANXA2, GLG1, DKK1

Gene set: TAK-733_Hs 766T
TAK-733 perturbation in Hs 766T cell line (Tahoe Therapeutics)
